BRD-K16180117_-666_HEPG2_6.0_h_10.0_um
Homo sapiens, Harmonizome dataset LINCS L1000 CMAP Signatures of Differentially Expressed Genes for Small Molecules

Set type: small molecule perturbation
Association: gene-small molecule associations by differential expression of gene following small molecule perturbation
Measurement: gene expression by L1000 assay

Increased expression (46):
RHCG, S100P, FXYD3, COL15A1, MELK, KYNU, VAMP7, S100A7, GBP1, XPO7, LYST, GREM1, CLIC4, PLAGL1, CRYZ, AKR1B10, TARBP1, PDZRN3, KLK6, FOLH1, NPY, MAP7, ADM, CRISP3, CHMP4A,
CAMK2N1, PSIP1, CXCL10, RDX, CCL8, PSMD10, RPL10, RSRP1, NCK1, KRT6B, CXCL11, PCLAF, UBE2A, 1060P11.3, RALB, LGR4, CASP7, CTSV, SERPINB2, STAT1, KRT17

Decreased expression (52):
ADH1B ADORA2B APOD BCL6 CIRBP CRK CTSD CYP4B1 DHCR24 DKK3 EEF1A2 EEF1D EIF4B EIF5A FABP4 FBP1 FGFR4 FHL1 G0S2 GAA GDPD5 HNRNPA0 IGHM KCTD12 KLF9
KRT18 LPL MGP MICAL2 MXRA7 NES NNMT PAPSS2 PIP RPL27A RPL37A RPL38 RPS11 SLC38A1 SORL1 SPARC STAT3 TCF4 TFAP2B TFPI TGOLN2 TIMP3 TNNT1 TSPAN4 TWF2
TXNDC9 ZBTB16
